PHA-00745360-3907
Homo sapiens, Harmonizome dataset CMAP Signatures of Differentially Expressed Genes for Small Molecules

Set type: small molecule perturbation
Association: gene-small molecule associations by differential expression of gene following small molecule perturbation
Measurement: gene expression by microarray

Increased expression (99):
ACAN, ADD2, ADGRB2, ADRA1B, AK1, AKT3, ALDH1L1, ANXA2P1, ARHGEF1, ATP6V1G2, CACNA1I, CALCR, CD79B, CDX1, CEACAM7, CFLAR, COL4A6, CR1, DLC1, DNASE1L2, DRD2, ELMO1, ELSPBP1, ERO1B, EXOC6B,
FCMR, FEZ1, FGF6, FSCN3, FXYD2, GABRR2, GDF2, GNRH2, GRIK5, GRM4, H3C11, HDC, HHIPL2, HLCS, ICA1, IGFBP5, IL18, ITIH2, KCNJ14, LOXL3, LRP12, LRRC61, LY6G6C, MAGEA3, MAGEB1,
MAPK7, MMP11, MORN1, MOS, MTSS2, MYL4, NF2, NNAT, NR4A2, NYNRIN, ONECUT2, PAICS, PCDH12, PCDHGA3, PHF20L1, POU4F1, PPARD, PRLH, PRM1, PTGDS, PTGER2, PTPRCAP, PXDC1, RAPGEF5, RASGRP2,
RGS14, RND1, SCNN1A, SERHL2, SLC19A1, SLC2A9, SLC66A1, SLC7A8, SP100, STOML1, TAPBPL, TCF3, TDRD3, TJAP1, TMT1A, TNFAIP2, TNFSF18, TRD, UBR4, ZDHHC14, ZFP64, ZNF37BP, ZNF646, ZNF682

Decreased expression (99):
- ERCC2 (ERCC excision repair 2, TFIIH core complex helicase subunit)
- FER (FER tyrosine kinase)
- SMARCD3 (SWI/SNF related BAF chromatin remodeling complex subunit D3)
- RAB3A (RAB3A, member RAS oncogene family)
- BCO1 (beta-carotene oxygenase 1)
- TPRA1 (transmembrane protein adipocyte associated 1)
- TENT5C (terminal nucleotidyltransferase 5C)
- LOC729164
- TMEM45A (transmembrane protein 45A)
- MSANTD2 (Myb/SANT DNA binding domain containing 2)
- TNFSF9 (TNF superfamily member 9)
- SENP7 (SUMO specific peptidase 7)
- YIF1B (Yip1 interacting factor homolog B, membrane trafficking protein)
- ALG12 (ALG12 alpha-1,6-mannosyltransferase)
- MFSD6 (major facilitator superfamily domain containing 6)
- SLC12A6 (solute carrier family 12 member 6)
- STAB2 (stabilin 2)
- H4C6 (H4 clustered histone 6)
- NXPE3 (neurexophilin and PC-esterase domain family member 3)
- TCP10L3 (t-complex 10 like 3 (pseudogene))
- ZNF76 (zinc finger protein 76)
- ELP3 (elongator acetyltransferase complex subunit 3)
- LRRC37A3 (leucine rich repeat containing 37 member A3)
- TFF2 (trefoil factor 2)
- CYP2B7P (cytochrome P450 family 2 subfamily B member 7, pseudogene)
- IQCC (IQ motif containing C)
- TGFB1I1 (transforming growth factor beta 1 induced transcript 1)
- C1orf35 (chromosome 1 open reading frame 35)
- CBL (Cbl proto-oncogene)
- TRPV6 (transient receptor potential cation channel subfamily V member 6)
- HOXC10 (homeobox C10)
- ADTRP (androgen dependent TFPI regulating protein)
- CNGB3 (cyclic nucleotide gated channel subunit beta 3)
- PCDHGA8 (protocadherin gamma subfamily A, 8)
- HSF2BP (heat shock transcription factor 2 binding protein)
- MNMIP1 (manchette microtubule inner protein 1)
- MAP2 (microtubule associated protein 2)
- IRF7 (interferon regulatory factor 7)
- ITM2C (integral membrane protein 2C)
- ZNF136 (zinc finger protein 136)
- SLC16A10 (solute carrier family 16 member 10)
- ZFHX2 (zinc finger homeobox 2)
- SLC9A5 (solute carrier family 9 member A5)
- LZTS3 (leucine zipper tumor suppressor family member 3)
- DDX51 (DEAD-box helicase 51)
- ANXA2P3 (annexin A2 pseudogene 3)
- ARHGEF17 (Rho guanine nucleotide exchange factor 17)
- ASIC3 (acid sensing ion channel subunit 3)
- TBC1D2 (TBC1 domain family member 2)
- PLEKHO2 (pleckstrin homology domain containing O2)
- MRNIP (MRN complex interacting protein)
- PIM2 (Pim-2 proto-oncogene, serine/threonine kinase)
- MICAL1 (microtubule associated monooxygenase, calponin and LIM domain containing 1)
- GNG7 (G protein subunit gamma 7)
- SOAT2 (sterol O-acyltransferase 2)
- PRSS53 (serine protease 53)
- ZNF34 (zinc finger protein 34)
- GLB1L (galactosidase beta 1 like)
- TFAP4 (transcription factor AP-4)
- LIG4 (DNA ligase 4)
- QPCT (glutaminyl-peptide cyclotransferase)
- B3GNT4 (UDP-GlcNAc:betaGal beta-1,3-N-acetylglucosaminyltransferase 4)
- MUC3A (mucin 3A, cell surface associated)
- CCDC186 (coiled-coil domain containing 186)
- TMEM38B (transmembrane protein 38B)
- EXD3 (exonuclease 3'-5' domain containing 3)
- CDK6 (cyclin dependent kinase 6)
- SYNC (syncoilin, intermediate filament protein)
- CUZD1 (CUB and zona pellucida like domains 1)
- ZNF350 (zinc finger protein 350)
- PARG (poly(ADP-ribose) glycohydrolase)
- POM121 (POM121 transmembrane nucleoporin)
- MUC3B (mucin 3B, cell surface associated)
- CLDN1 (claudin 1)
- DGKE (diacylglycerol kinase epsilon)
- FMOD (fibromodulin)
- TNFRSF14 (TNF receptor superfamily member 14)
- KLK8 (kallikrein related peptidase 8)
- ZSCAN26 (zinc finger and SCAN domain containing 26)
- CEP97 (centrosomal protein 97)
- TUBA3C (tubulin alpha 3c)
- CTSF (cathepsin F)
- ALOX12 (arachidonate 12-lipoxygenase, 12S type)
- GAMT (guanidinoacetate N-methyltransferase)
- PCDHB3 (protocadherin beta 3)
- VAX2 (ventral anterior homeobox 2)
- MMP17 (matrix metallopeptidase 17)
- SEMA7A (semaphorin 7A (JohnMiltonHagen blood group))
- DNMT3A (DNA methyltransferase 3 alpha)
- ALPK1 (alpha kinase 1)
- RNF122 (ring finger protein 122)
- ZIC3 (Zic family zinc finger 3)
- ASAP1-IT1 (ASAP1 intronic transcript 1)
- SLC7A9 (solute carrier family 7 member 9)
- CD83 (CD83 molecule)
- MAOB (monoamine oxidase B)
- H3C6 (H3 clustered histone 6)
- NPR3 (natriuretic peptide receptor 3)
- TRIM66 (tripartite motif containing 66)
